Set: Ldb2 Skin Epidermal Lysates GSE134785 1
Species: Mus musculus
Database: Enrichr library RNAseq Automatic GEO Signatures Mouse
Study: GSE134785
Set type: genes differentially expressed between conditions of a GEO RNA-seq study

Up-regulated or higher (250):
4930438A08Rik, Ablim2, Acta2, Adh6b, Aen, AI661453, Alas2, Aldh1a3, Alox8, Ankrd13a, Aplp2, Arg1, Arid3a, Asl, Ass1, Atosb, Atp13a4, Bag2, Bambi, Basp1, Bop1, Bpgm, Braf, Calhm5, Capn12,
Cbx6, Cd99l2, Cited4, Ckb, Cldn4, Cmah, Cnfn, Cnn3, Cntfr, Cpm, Crnn, Crym, Csdc2, Csgalnact1, Ctps1, Ctsc, Ctse, Ctsz, Cux1, Cybrd1, Cyria, D730001G18RIK, Dcn, Dct, Dlx3,
Dmpk, Dnase1l2, Dok4, Dpp4, Dusp14, Dusp2, Dynlt1b, Efhd1, Eif2b3, Eif2b4, Elf5, Endou, Engase, Entpd3, Epb41l1, Ephb1, Ephb3, Erc1, Ero1a, Fabp4, Fads1, Fbp1, Fhod3, Fndc1, Foxe1,
Foxn1, Fyn, G6pdx, Galnt6, Gars1, Gdpd5, Gja1, Gjb2, Gjb6, Gm14137, Gm8113, Golga7b, Gpnmb, Gsdma, Gtpbp1, Hba-a1, Hba-a2, Hbb-bs, Hbb-bt, Heyl, Hoxc13, Hsd17b14, Htra3, Hunk, Igfbp5,
Isyna1, Kif26a, Krt25, Krt26, Krt27, Krt28, Krt34, Krt35, Krt71, Krt72, Krt73, Krt75, Krtap1-5, Krtap17-1, Krtap2-22, Krtap22-2, Krtap3-1, Krtap3-2, Krtap3-3, Krtap4-7, Krtap6-1, Krtap6-3, Krtap6-5, Krtap6-7, Krtap9-3,
Lap3, Lef1, Lipe, Lpar6, Lpin3, Lrrc15, Lrrc20, Ly6g6d, Lypd6, Mab21l4, Map3k6, Marcksl1, Mark1, Lpcat4, Metrnl, Minpp1, Msx2, Mt4, Mtcl1, Myh14, Nckap5l, Nek6, Nfil3, Nkd2, Nme1,
Nt5dc2, Id3, Otub2, Padi1, Padi3, Padi4, Paqr8, Pdlim7, Pgm1, Pik3r3, Pinlyp, Pla2g2e, Pla2g4b, Plb1, Plk3, Pmel, Pmepa1, Ppp1r3b, Proser2, Prr9, Prss53, Psors1c2, Ptgds, Pthlh, Rab3ip,
Rars1, Rasgef1b, Rbp1, Rgl1, Rhog, Rnaset2a, Rnaset2b, Rnd2, Rnf149, Rnf222, S100a1, S100a16, S100a3, S100a6, Sack1c, Scarb1, Tdh, Selenbp1, Sema6a, Sema7a, Serinc2, Shb, Shroom3, Slc25a37, Slc30a1,
Slc38a3, Slc39a8, Slc40a1, Slc43a2, Slc7a5, Slc7a8, Smad6, Smtn, Smyd2, Sp6, Spire1, Sprr1a, Sprr1b, Sprr2h, Srms, St14, Stbd1, Sulf2, Sytl2, Tbc1d30, Tchh, Tchhl1, Tent5b, Tgfa, Tgm1,
Tgm3, Tgm6, Timp3, Tjp2, Tm4sf1, Tmem229b, Tmsb10, Tpm1, Trpm1, Tspan13, Tspan6, Tspan7, Ttc7b, Ttyh2, Ttyh3, Tubb2a, Tubb3, Tubb6, Txndc5, Tyr, Tyrp1, Uaca, Wnt11, Wnt5a, Zdhhc13

Down-regulated or lower (250):
5730409E04Rik, Aadac, Aadacl2fm1, Loricrin, Abcc3, Abcc5, Acacb, Acap2, Ackr3, Ackr4, Acoxl, Acsbg1, Acsl1, Acsl4, Acss2, Add3, Adh7, Ago4, Ahnak2, Ahr, Aldh3a1, Aldh6a1, Alox12b, Aloxe3, Als2cl,
Ankrd35, Ano1, Ano9, Antxr1, Anxa8, Arrdc3, Asah2, Atf3, B2m, Bbox1, BC064078, Bcl11b, Ca12, Ca13, Calm4, Card10, Cat, Cav1, Cav2, Ccdc3, Ccn1, Cdh13, Ces1d, Cfap57, Cgn,
Chdh, Chit1, Chl1, Cidea, Clca2, Clca3a2, Clec2d, Clip4, Clmp, Col17a1, Col23a1, Col7a1, Cpxm2, Crat, Ctnnal1, Cxadr, Cyp2b19, Cyp4b1, Defb6, Dgat2, Dhrs7, Dlg2, Dnase1l3, Gpt, Dst,
Dusp1, Ehd2, Elovl3, Elovl4, Elovl6, Emb, Fa2h, Fam3c, Far2, Fbxo32, Fcgbp, Fgfbp1, Flg2, Fndc9, Fos, Fosb, Fst, Gas6, Gdpd2, Ggta1, Gk5, Gm94, Gnai1, Gpd1, Gsdmc2,
H2-Q7, H2-T22, H2-T23, H60c, Hacd2, Hal, Hpgds, Hrnr, Hsd17b12, Ifngr1, Igfbp3, Ikzf2, Il12rb2, Il13ra1, Il20ra, Il20rb, Il33, Il34, Il6ra, Ipmk, Irx5, Itga6, Itgb4, Itprid2, Ivns1abp,
Jak1, Kctd12, Klf6, Klf9, Klk11, Kplce, Kprp, Krt1, Krt10, Krt77, Krt78, Krtdap, Lamb3, Lce1a1, Lce1a2, Lce1b, Lce1c, Lce1l, Lce1m, Ldah, Ldhb, Lifr, Lrp4, Mef2a, Mgll,
Mill1, Moxd1, Mst1r, mt-Atp8, Mtmr11, Nfatc1, Nfkbia, Nfkbiz, Nhsl3, Nlrc5, Nr1d1, Nr1d2, Nr4a1, Orm1, Otud1, P2ry1, P3h2, Pank1, Panx3, Paqr7, Pdzk1ip1, Pex3, Phactr2, Phospho1, Pnpla3,
Postn, Pou2f3, Ppp2r2c, Ppp2r3a, Prxl2a, Ptges, Ptgs1, Ptpn21, Pxmp4, Tns1, Rab11fip4, Rarres1, Rasa3, Rel, Retreg1, Rgmb, Rnf227, Rora, Satb1, Scd1, Scin, Sdr16c6, Secisbp2l, Sema3c, Sema3d,
Serpina3g, Serpina3h, Serpina3j, Serpinb10, Serpinb2, Serpinb7, Sgpp1, Skint3, Skint7, Slc24a3, Slc27a3, Slc2a12, Slc71a2, Slc7a6, Slco2a1, Slco3a1, Smarca2, Smoc2, Soat1, Socs3, Spink5, Sptlc3, Sptssa, Srcin1, Steap4,
Sult5a1, Susd2, Tanc1, Tgfbi, Thbs1, Thy1, Tjp3, Tmem109, Tmprss4, Tnfaip3, Tnk1, Tppp, Trdc, Trim7, Trp73, Tsc22d3, Ttc39b, Txnip, Ugt1a1, Ust, Vgll3, Wnt7b, Zc3h12a, Zfp36l2, Zfp652
